LJP005 HA1E 24H-mitoxantrone-0.04
Homo sapiens, Enrichr library LINCS L1000 Chem Pert

Set type: genes differentially expressed after treatment with a drug or compound
Resource: https://clue.io/

Up-regulated or higher (70):
- ACO2 (aconitase 2)
- GSN (gelsolin)
- TRIM22 (tripartite motif containing 22)
- CSTA (cystatin A)
- PMAIP1 (phorbol-12-myristate-13-acetate-induced protein 1)
- TXNIP (thioredoxin interacting protein)
- S100A2 (S100 calcium binding protein A2)
- TP63 (tumor protein p63)
- KCNJ2 (potassium inwardly rectifying channel subfamily J member 2)
- WSB1 (WD repeat and SOCS box containing 1)
- RUNX3 (RUNX family transcription factor 3)
- DSP (desmoplakin)
- KRT14 (keratin 14)
- INPP1 (inositol polyphosphate-1-phosphatase)
- GPR87 (G protein-coupled receptor 87)
- RETREG1 (reticulophagy regulator 1)
- MICALL1 (MICAL like 1)
- IL1B (interleukin 1 beta)
- SAT1 (spermidine/spermine N1-acetyltransferase 1)
- ITGB4 (integrin subunit beta 4)
- SESN1 (sestrin 1)
- PLXNB2 (plexin B2)
- CD9 (CD9 molecule)
- ASCC3 (activating signal cointegrator 1 complex subunit 3)
- GPC1 (glypican 1)
- CXCL13 (C-X-C motif chemokine ligand 13)
- DUSP14 (dual specificity phosphatase 14)
- FAS (Fas cell surface death receptor)
- HLA-DQA1 (major histocompatibility complex, class II, DQ alpha 1)
- FUCA1 (alpha-L-fucosidase 1)
- ZMAT3 (zinc finger matrin-type 3)
- TNFRSF10B (TNF receptor superfamily member 10b)
- BEX4 (brain expressed X-linked 4)
- NR1H2 (nuclear receptor subfamily 1 group H member 2)
- SERPINB5 (serpin family B member 5)
- KRT5 (keratin 5)
- FDXR (ferredoxin reductase)
- ANPEP (alanyl aminopeptidase, membrane)
- MME (membrane metalloendopeptidase)
- CES2 (carboxylesterase 2)
- CYFIP2 (cytoplasmic FMR1 interacting protein 2)
- PERP (p53 apoptosis effector related to PMP22)
- MDM2 (MDM2 proto-oncogene)
- BLCAP (BLCAP apoptosis inducing factor)
- GADD45A (growth arrest and DNA damage inducible alpha)
- SPRR1B (small proline rich protein 1B)
- GALE (UDP-galactose-4-epimerase)
- COL4A5 (collagen type IV alpha 5 chain)
- CASK (calcium/calmodulin dependent serine protein kinase)
- TOX3 (TOX high mobility group box family member 3)
- CDKN1A (cyclin dependent kinase inhibitor 1A)
- KRT17 (keratin 17)
- PDLIM1 (PDZ and LIM domain 1)
- CA2 (carbonic anhydrase 2)
- JAG1 (jagged canonical Notch ligand 1)
- LIMK2 (LIM domain kinase 2)
- THBD (thrombomodulin)
- SLC20A1 (solute carrier family 20 member 1)
- GDF15 (growth differentiation factor 15)
- CCND2 (cyclin D2)
- DST (dystonin)
- KRT6A (keratin 6A)
- ATF3 (activating transcription factor 3)
- TBC1D9 (TBC1 domain family member 9)
- AREG (amphiregulin)
- LGALS3BP (galectin 3 binding protein)
- BTG2 (BTG anti-proliferation factor 2)
- PLAU (plasminogen activator, urokinase)
- RAB38 (RAB38, member RAS oncogene family)
- DDB2 (damage specific DNA binding protein 2)

Down-regulated or lower (55):
AEBP1 AKAP12 ANP32E ASPM AURKA BIRC5 C4BPA CA12 CCL2 CCNA2 CCNB2 CCNF CDKN3 CENPA CENPE CENPF CHI3L1 COL1A2 CXCL12 CXCL5 CYP1B1 DCN DLGAP5 EIF4G1 GAL
GNPTAB GPC3 HOPX HOXA10 HOXC6 IGF2BP3 KIF20A KPNA2 LAMP5 LDB2 LEPR MGP MSH6 MSLN MYC NAP1L1 NNMT NQO1 PBK PIMREG PLK1 PODXL POLR2I PSRC1 PTMA
PTTG1 QPRT TPX2 UBE2S VAT1
